Genes Down-Regulated In Neuro2a Htt25Q-ni Vs Htt72Q-ni Vs Htt72Q-i: Transcriptional Signature 3 PMID28743452
Mus musculus, Enrichr library HDSigDB Mouse 2021

Study: PMID:28743452
Set type: gene signatures collected for Huntington's disease research
Resource: https://www.hdinhd.org/

Genes (375):
Sumo1, Lratd2, Brcc3, Cops5, Gbp7, Cdh1, Cdh2, Plk1, Rpa1, Cdc42, Tcf19, Calm3, Onecut1, Ipo4, Csnk1a1, Smc4, Fancd2, Mis18bp1, Tbk1, Pura, Tmod2, Tsg101, Rrm2, Cebpd, Myb,
Actb, Ncoa1, App, Nono, Prkca, Ccna1, Nck1, Stau1, Purb, Tcf3, Eef1a1, Lrrk2, Hnrnpa2b1, Pole, Xrcc6, Atm, Kdm1a, Xpo1, Eno1b, Rad21, Cyth3, Arf6, Smarca4, Yy1, Brca1,
Ncor1, Fmr1, Hdac6, Fanca, Chuk, Foxm1, Pcbd1, Atr, Pla2g4a, Cbx4, Mcm10, Serbp1, Mcm4, Rrm1, H2ax, Plcg1, Chaf1b, Tial1, Smc2, Cbx5, Tubb2a, Fxr1, Tbx2, Usp28, Mbp,
Slc25a10, Itga1, Rpap1, Snx5, Fign, Crk, Pelo, Sugt1, Fzr1, Map3k5, Srrm2, Ranbp9, Prkab1, Rbbp4, Orc1, Ilk, Cdc5lrt1, Sgk1, Irs2, Ctnnb1, Atf1, Parp1, Cdkn2a, Prkar2a, Clu,
Rac1, Maged1, Fbxo5, Tk1, Ift54, Srpk1, Naa38, E2f1, Elob, Tipin, H3c2, Skp1, Grb2, Usp11, Spag5, Ushbp1, Usp21, Chek1, Blm, Syt6, Hdac2, C1qbp, Itga4, Men1, Pclaf,
Tnrc18, Cul3, Tfap2c, Tal1, Ezh2, Uvrag, Skp2, Hdac1, Larp4, Tonsl, Bmyc, Pfas, Ikbke, Mapk1, Il16, Pcna, Ro60, Cdca3, Tbp, Tob1, Mab21l2, Lims1, Wdhd1, Pml, Trim37,
Srpk2, Haspin, Sf3b2, Ect2, Crebbp, Akt1, Espl1, Dhfr, Kif11, Tln1, Sirt2, Trim28, Atn1, Cdk1, Ppp2ca, Cdc25a, Mcm6, Hmmr, Gja1, Orc2, Pip5k1c, Mphosph6, L3mbtl1, Runx1, Tmem131l,
Timeless, Aurkb, Csnk2a1, Esr1, Vcp, Calcoco2, Kat2a, Chaf1a, Top3a, Arhgap19, Atxn3, Pan2, Tead1, Insr, Nusap1, Traf6, Ywhab, Siah2, Ywhaq, Mcm3, Atad2, Nf1, Trps1, Poc5, Set,
Mcm2, Hook2, Prdx3, Msh2, Parp14, Sirt7, Gfi1, Chtf18, Cops3, Ppp2r5e, Tnfaip3, Max, Sumo2, Ikbkb, Cbx1, Clspn, Sptan1, Plxna3, H2ac20, Fance, Ptprr, Kat2b, Hsp90aa1, Ablim1, Prc1,
Mgmt, Cdk6, Knstrn, Mapk6, Pex14, Arhgap45, Ube3a, Phb2, Smc5, Tfap2a, Ppat, Xrcc5, Serpinh1, Cdk9, Fbxw11, Lztr1, Ldhb, Ubd, Cbx3, Mapk3, Dbf4, Npm1, Polr2f, Bard1, Src,
Sp3, Egr1, Mepce, Uimc1, Cd19, Cul1, Map1b, Pin1rt1, Trim24, Vhl, Smurf1, Asf1b, Sephs1, Ddb1, Cnr1, Fignl1, Cdc6, Bcan, Kit, Cops2, Usp7, Fancc, Kif23, Iqgap2, Ppp2r5a,
Cops6, Flna, Nsl1, Yap1, Hsp90ab1, Stat1, Bach1, Lrr1, Snrnp200, Hras, Alb, Itgb1, Brca2, Hdac5, Gnai3, Prkcb, Pabpc4, Hcfc1, Nlk, Trim21, Zwilch, Ttn, Cln3, Sp1, Dtl,
Sgo1, Usp15, Pdgfrb, Top2a, Mki67, Cebpe, Bag6, Creb1, Lrrc47, Atad5, E2f3, Cd9, Mbnl1, Ccdc85b, Cul5, Ccnd1, Kat5, Mdc1, Prim1, Kif5a, Id4, Bin1, Oas2, Spta1, Ccne1,
E2f4, Cbfa2t3, Tfg, Sdc2, Lmnb1, Ywhaz, Mms19, Fyn, Eif2ak2, Hdac3, Ago4, Ikbkg, Plce1, Erg, Gpr22, Aifm1, Eif6, Cdk2, Rack1, Cdc7, Dynll1, Pign, Top1, Hnf4a, Pcdhac2,
Ube2i, Setdb1, Ccna2, Pbk, Nedd8, Hspa4, Hspa1l, Cand1, Daxx, Aup1, Sirt1, Cdkn1a, Ubc, Cul2, Eloc, Elavl1, Tbx20, Dynlt2b, Ywhae, Rbx1, Hspa9, Sox2, Kif18b, Mybl2, Gins3
